Organism: Homo sapiens
Source: Enrichr library LINCS L1000 Chem Pert
Set type: genes differentially expressed after treatment with a drug or compound
Resource: https://clue.io/

Up-regulated or higher (31):
- FDXR (ferredoxin reductase)
- AHNAK (AHNAK nucleoprotein)
- H2BC12L (H2B clustered histone 12 like)
- DDB2 (damage specific DNA binding protein 2)
- ZMAT3 (zinc finger matrin-type 3)
- ADIRF (adipogenesis regulatory factor)
- CDKN1A (cyclin dependent kinase inhibitor 1A)
- TNFRSF10B (TNF receptor superfamily member 10b)
- KRT18 (keratin 18)
- RPS27L (ribosomal protein S27 like)
- TRIP6 (thyroid hormone receptor interactor 6)
- EPHX1 (epoxide hydrolase 1)
- UCHL1 (ubiquitin C-terminal hydrolase L1)
- ABHD4 (abhydrolase domain containing 4, N-acyl phospholipase B)
- KLF4 (KLF transcription factor 4)
- SESN1 (sestrin 1)
- ZW10 (zw10 kinetochore protein)
- TMT1A (thiol methyltransferase 1A)
- FAS (Fas cell surface death receptor)
- H2BC12 (H2B clustered histone 12)
- TOB1 (transducer of ERBB2, 1)
- PTP4A1 (protein tyrosine phosphatase 4A1)
- BAX (BCL2 associated X, apoptosis regulator)
- SERPINA1 (serpin family A member 1)
- CYP1B1 (cytochrome P450 family 1 subfamily B member 1)
- TRAPPC6A (trafficking protein particle complex subunit 6A)
- XIST (X inactive specific transcript)
- IER5 (immediate early response 5)
- TRIM22 (tripartite motif containing 22)
- TP53I3 (tumor protein p53 inducible protein 3)
- PLK1 (polo like kinase 1)

Down-regulated or lower (40):
- A2M (alpha-2-macroglobulin)
- APOD (apolipoprotein D)
- AQP1 (aquaporin 1 (Colton blood group))
- BCHE (butyrylcholinesterase)
- CD36 (CD36 molecule (CD36 blood group))
- CD58 (CD58 molecule)
- CD59 (CD59 molecule (CD59 blood group))
- CNN3 (calponin 3)
- CXCL14 (C-X-C motif chemokine ligand 14)
- DCN (decorin)
- DPT (dermatopontin)
- DPYSL3 (dihydropyrimidinase like 3)
- EDNRB (endothelin receptor type B)
- EFNB2 (ephrin B2)
- FABP5 (fatty acid binding protein 5)
- GRWD1 (glutamate rich WD repeat containing 1)
- IGKV1-5 (immunoglobulin kappa variable 1-5)
- KRT14 (keratin 14)
- LPL (lipoprotein lipase)
- LYN (LYN proto-oncogene, Src family tyrosine kinase)
- MAGEA3 (MAGE family member A3)
- MAGEA6 (MAGE family member A6)
- MARCKSL1 (MARCKS like 1)
- NR2F1 (nuclear receptor subfamily 2 group F member 1)
- PDE4B (phosphodiesterase 4B)
- PLAT (plasminogen activator, tissue type)
- POLE2 (DNA polymerase epsilon 2, accessory subunit)
- PRKAR2B (protein kinase cAMP-dependent type II regulatory subunit beta)
- RBP1 (retinol binding protein 1)
- RELN (reelin)
- SELENOW (selenoprotein W)
- SERPINF1 (serpin family F member 1)
- SFRP1 (secreted frizzled related protein 1)
- SLC6A8 (solute carrier family 6 member 8)
- SMAD1 (SMAD family member 1)
- SPRR1B (small proline rich protein 1B)
- SRPX (sushi repeat containing protein X-linked)
- TUBB2A (tubulin beta 2A class IIa)
- VCAM1 (vascular cell adhesion molecule 1)
- WDR7 (WD repeat domain 7)

Gene set: LJP009 A375 24H-MLN-8054-0.37
